Organism: Homo sapiens
Source: Enrichr library LINCS L1000 Chem Pert
Set type: genes differentially expressed after treatment with a drug or compound
Resource: https://clue.io/

Up-regulated or higher (14):
- ALDH18A1 (aldehyde dehydrogenase 18 family member A1)
- ATXN1 (ataxin 1)
- CCHCR1 (coiled-coil alpha-helical rod protein 1)
- CD4 (CD4 molecule)
- DMWD (DM1 locus, WD repeat containing)
- GJB5 (gap junction protein beta 5)
- IL16 (interleukin 16)
- KCNK5 (potassium two pore domain channel subfamily K member 5)
- KLK3 (kallikrein related peptidase 3)
- MELK (maternal embryonic leucine zipper kinase)
- NPR2 (natriuretic peptide receptor 2)
- PTBP2 (polypyrimidine tract binding protein 2)
- PTK2B (protein tyrosine kinase 2 beta)
- ZNF91 (zinc finger protein 91)

Down-regulated or lower (23):
AKT2, ACYP2, AIMP2, PDIA5, KRT5, BCAT1, COL19A1, ZXDC, AMDHD2, ZWILCH, ZXDB, ACO2, BZW1, CHRNA3, STAT5B, AKR1C1, KCNJ12, CREM, ANKRA2, GPR22, BBS4, EHD3, HACL2

Set: CPC007 PC3 6H-ncgc00188740-01-10.0
